ARHGAP1
Homo sapiens, CM4AI KOLF21J CRISPRi Gene Perturbation Atlas, Harmonizome

Up-regulated genes (248):
CHI3L2 GRK5 CCDC27 GSTT4 ASPA TESPA1 PTGER4 NRAP OXGR1 SRD5A2 CYP24A1 S100G GNAT3 TRIM74 TUBA4B CLDN34 TREX2 CPA3 C8G GCM2 NAP1L5 FOXM1 WNT2 ADAM2 LCN8
NEUROD1 LYL1 PIWIL1 HABP2 GSDMA C5AR2 TNFRSF13B IFITM5 RHOXF2B GUCA1C DIP2B NPM2 APLNR ABCB11 GPRC5D SNX9 ST3GAL1 GPR22 PTCRA ZC4H2 ZNF461 OR10A2 CALHM5 APOF HAMP
GPR17 LKAAEAR1 RHBG TRABD APOD STOML3 MNDA ERVV-1 CDKN2B LOC124909439 RGS11 BCAP29 HNF1A PDILT CFP BCL2L15 C3orf85 CPNE5 TEKT4 WASHC2C DNAH8 PAX6 OR5B3 UQCR10 NEUROD2
ZNF182 GPR135 CYP2E1 DDX27 SNRNP200 OR56A1 HTR4 PRSS36 HSPB9 TTC33 MVK S100A10 ENGASE SLC7A1 NPBWR1 SLC38A3 HEATR5A SELL GOLGA8N MEP1A ADGRF5 PPM1K FRMD7 SCG2 FAM222A
KCNA4 TNFRSF11A SAG HLX ALOX15 PRPH CST7 SLC3A2 ASXL2 INAVA DHRS12 RBM46 GNLY SLC34A1 APOC4 PGR EDN2 SLFN14 SCN9A FABP1 TXNDC8 YAE1 AGTR1 MUC5B MINAR2
CDR2 GAK SOSTDC1 ARSA TCAP MTCH2 SLC46A3 DUOX2 TPPP3 FAM153A TNFRSF9 FAM228A MYO16 C2CD4A OR52E5 CLCN5 MMP20 C6orf15 MFNG DIRAS2 CD69 FYB1 S100A5 TCF21 PAG1
DMRTC1B NABP2 ASB9 MAGEA10 NAA20 VDAC2 BCL2L13 ZAR1L GNMT TPM2 CYP4F12 DUSP29 HTRA4 ADH1A PPP6R3 DBNDD1 CSAG1 MAF LZTS2 LY6S PSMD3 HAVCR1 ADCY4 CIB4 MAL
SPACA4 PNMA8A RSAD2 ATP6V0D2 RAB41 HEPACAM TNFSF15 DRC7 NUPR1 TRIM63 CCR3 TIGIT ABCA10 ALPK2 TXLNB LAMP5 SFRP1 SMPX MEOX1 GJA3 ANKS1B SOAT2 COMP CSNK2A2IP JAK2
MAGEA3 FAM221B ZNF502 NPB CCIN ATP2B3 GMEB2 CRYBB3 GFI1 SMAD9 COX6A2 SOST C2CD4B DNAH12 PSMD11 IRS2 ZNF431 KLRF1 RUFY4 EYA1 LCN12 TEX36 PRDM12 SLC22A8 GBP6
GATA4 CXCL6 LRRC61 SPMIP10 MS4A13 POLR2B MS4A4E GYPB TRPM8 OR52H1 PMP2 CABP4 CPNE6 CFHR4 POLR3C LITAFD RGCC CD34 FMR1NB DDX56 POU4F1 ROBO4 HLA-DMB
